Organism: Homo sapiens
Source: CM4AI KOLF21J CRISPRi Gene Perturbation Atlas, Harmonizome

Up-regulated genes (403):
ABHD17B, ACKR2, ACTA1, ACTR1A, ADAM29, ADGRF3, ADH4, ADISSP, ADM5, ADORA2A, ADRA1A, AKIRIN2, ALDOA, AMZ2, ANG, ANGPTL3, ANKDD1B, ANKRD45, ANKRD55, APOBEC2, ARL8B, ARSG, ASB5, ASNS, ATG4A,
AURKB, AWAT1, AXDND1, BCAS1, BCO1, C11orf86, C19orf73, C1orf167, C1QL1, C1QL3, C1QTNF2, C2, C5, C5orf47, C7orf25, C7orf78, C8orf34, CACNA1G, CALCOCO2, CALM1, CAMTA2, CAPN14, CAPN6, CATIP, CATSPERH,
CC2D2B, CCDC62, CCNJ, CCT6B, CD38, CD96, CDH24, CDX4, CEND1, CEP44, CES4A, CFAP126, CFAP141, CFAP298, CFAP53, CHP2, CIBAR1, CLCF1, CLDN1, CLTB, CNTN3, CNTNAP4, COL1A1, CPNE5, CPT2,
CRELD2, CRYBA4, CRYBB3, CRYZL2P-SEC16B, CSRP1, CTDSP1, CTNNBIP1, CXCR5, DDAH1, DDIAS, DDIT4L, DDX25, DEF8, DGKQ, DHRS9, DKC1, DLL1, DMAC2L, DMRTC1B, DNAH6, DNAH8, DNASE1L1, DPPA3, DPRX, DPY19L3,
DRP2, DUSP4, DXO, EBI3, ECT2L, EEFSEC, EGFL6, EIF3F, EIF4A2, EIF4A3, ELAVL3, ENPEP, EPSTI1, ERMAP, ERN2, ETF1, EVPL, EXOC1L, FAAH, FADS1, FAM162B, FAM163B, FAM167A, FAM221B, FAM3B,
FAM86B1, FARSB, FAT2, FBLN2, FBXO48, FGF23, FGFR3, FKBP9, FLI1, FLT3LG, FMR1, FNDC1, FNDC10, FPR3, GABRR1, GAD2, GAPDHS, GBP3, GBX2, GCOM1, GJD3, GLYATL1, GMPR, GNA15, GNAZ,
GNG11, GNLY, GNPDA2, GNRH1, GPHA2, GPN3, GPR142, GPR87, GPRC6A, GRIN2A, GRIN3B, H2AC21, H2AC8, H2BC18, H3C11, H4C2, HCK, HEYL, HGS, HINT3, HJV, HLTF, HM13, HMX3, HSP90AB1,
HSPA12B, HSPA5, HTRA1, HTRA3, HYAL1, HYKK, IDUA, IFIH1, IFT70A, ILDR1, INHBE, IQANK1, IRAG2, ITGA4, KCNH6, KCNIP1, KDM8, KIAA2012, KLB, KLHDC10, KLK14, KLK6, KLRK1, KPNA3, KRCC1,
KREMEN1, LAMA4, LENG9, LGR6, LIMS2, LINGO3, LIPH, LMOD1, LRATD1, LRRC40, LYPD6, LYSMD4, MAP10, MAP3K19, MAP9, MARCHF4, MASP2, MAST3, MATN3, MC1R, MCAT, MCF2, MDFIC2, MEIKIN, MELTF,
METTL21C, MPPED1, MRGPRF, MRI1, MRPL57, MS4A4E, MSR1, MT1X, MTOR, MYEOV, MYH11, MYH2, MYH9, MYLK3, NABP1, NAIP, NCDN, NEDD4, NEK6, NOP56, NPNT, NR4A3, NRIP2, NRIP3, NRSN1,
NUP88, OCA2, ODAPH, OR1F1, OR2AJ1, OR2F1, OSMR, OTUD1, PABPC1L2A, PANO1, PANX2, PCDHA3, PCDHB16, PCDHGA12, PDCD4, PDLIM3, PGLYRP1, PHETA1, PHKG1, PHOSPHO2, PKNOX1, PLA2G3, PLCXD3, PLK3, PLSCR2,
PMEPA1, PNLIPRP2, PODNL1, POM121L2, POR, PPP1R36, PRAM1, PRPH2, PRR20G, PRRG2, PSPN, PTPRE, PYROXD2, QRFPR, QTRT2, RAB26, RAP1GAP, RAP2A, RAPSN, RASSF6, RASSF9, RBM11, RD3, RDH16, RGPD5,
RHCG, RHPN1, RNF151, RNF32, RORC, RPL12, RPL17, RPL36A, RSPH14, RTL4, S1PR3, SAMD15, SAPCD1, SBK2, SCN2A, SCTR, SCUBE1, SDR42E1, SDR42E2, SEMA6B, SEPTIN7, SERPINE3, SERTM1, SFTPD, SHC2,
SIAH3, SLC22A16, SLC22A31, SLC25A48, SLC28A2, SLC2A14, SLC2A4, SLC31A2, SLC4A11, SLC9A5, SLITRK1, SMIM23, SMIM24, SPACDR, SPAG6, SPATA45, SPDYE16, SPEF2, SSC5D, STAT4, STEAP4, STIP1, STKLD1, STX1A, STX1B,
SUPT16H, SUSD4, TBX15, TCEAL3, TCP11L2, TEKTIP1, TF, THAP8, THOC3, THOP1, TMC5, TMCC2, TMCO4, TMEM108, TMEM171, TMEM175, TMEM179, TMEM217, TMEM25, TNNI1, TOR4A, TRIM21, TRPV5, TSACC, TSKS,
TTC7B, TTC9B, TTLL11, TTR, TXLNB, UBXN7, VCX3B, VSTM2A, WDR55, WDR88, WNT8B, WSCD2, WWOX, XRRA1, YAP1, YIPF7, YWHAZ, ZC3H12A, ZNF17, ZNF180, ZNF221, ZNF239, ZNF517, ZNF547, ZNF597,
ZNF628, ZNF829, ZNF839

Silenced gene: AARS1
